LJP006 MCF7 3H-ZSTK-474-10
Homo sapiens, Enrichr library LINCS L1000 Chem Pert

Set type: genes differentially expressed after treatment with a drug or compound
Resource: https://clue.io/

Up-regulated or higher (31):
BNIP3L, DIRAS3, ABCA1, SERPINA5, SCNN1A, TNNT1, KDM5D, C2CD2, VSIG4, CPS1, KRAS, SPON1, TCIM, GPX3, MAN1A1, DHRS2, NPC1, SCGB2A1, PRKAR2B, DSE, KLF2, CDKN1B, DDX3Y, GHR, GPM6B,
SERINC5, IRS2, HOXB7, MXI1, MAMLD1, GULP1

Down-regulated or lower (29):
EGR1, CCND1, MAT2A, SPEN, CXCL11, TM4SF1, PLS3, CLDN18, CPA3, CLC, CCL19, CCN1, COXFA4L2, SDC1, LAMP3, CSF2RB, VIM, TUBB, CCND2, SFTPC, CDC25A, CCNE2, TSPYL5, CNDP2, CDC45,
CEACAM6, SFTPD, LSM5, CALML3
